Gene list: estradiol homo sapiens gpl570 gds3315 chdir
Species: Homo sapiens
Database: Enrichr library Drug Perturbations from GEO 2014
Study: GDS3315
Set type: genes differentially expressed after treatment with a drug or compound
Resource: http://www.ncbi.nlm.nih.gov/geo/

Up-regulated or higher (80):
- TP53INP1 (tumor protein p53 inducible nuclear protein 1)
- STON1 (stonin 1)
- TNFRSF11B (TNF receptor superfamily member 11b)
- FGD3 (FYVE, RhoGEF and PH domain containing 3)
- ST3GAL1 (ST3 beta-galactoside alpha-2,3-sialyltransferase 1)
- PRICKLE1 (prickle planar cell polarity protein 1)
- CDKN2B (cyclin dependent kinase inhibitor 2B)
- HCAR3 (hydroxycarboxylic acid receptor 3)
- FSTL4 (follistatin like 4)
- SALL4 (spalt like transcription factor 4)
- ACAA2 (acetyl-CoA acyltransferase 2)
- LOC100130097
- NT5E (5'-nucleotidase ecto)
- CYP1A1 (cytochrome P450 family 1 subfamily A member 1)
- AI611074
- BLNK (B cell linker)
- AU145323
- MYO1B (myosin IB)
- AK023757
- 242874_AT
- IGDCC3 (immunoglobulin superfamily DCC subclass member 3)
- FAM110B (family with sequence similarity 110 member B)
- TMEM140 (transmembrane protein 140)
- PSD3 (pleckstrin and Sec7 domain containing 3)
- AI950302
- 1555893_AT
- ITGB6 (integrin subunit beta 6)
- APOD (apolipoprotein D)
- LDLRAD4 (low density lipoprotein receptor class A domain containing 4)
- NUAK1 (NUAK family kinase 1)
- ABCA1 (ATP binding cassette subfamily A member 1)
- CLIP4 (CAP-Gly domain containing linker protein family member 4)
- ITGB8 (integrin subunit beta 8)
- CCN2 (cellular communication network factor 2)
- PP14571
- RAB27B (RAB27B, member RAS oncogene family)
- SLIT2 (slit guidance ligand 2)
- SNAI2 (snail family transcriptional repressor 2)
- AHRR (aryl hydrocarbon receptor repressor)
- CCDC83 (coiled-coil domain containing 83)
- TRIB2 (tribbles pseudokinase 2)
- H2BC21 (H2B clustered histone 21)
- S1PR3 (sphingosine-1-phosphate receptor 3)
- AI610347
- RNF144B (ring finger protein 144B)
- CSTA (cystatin A)
- TGFB2 (transforming growth factor beta 2)
- LMO7 (LIM domain 7)
- L1CAM (L1 cell adhesion molecule)
- LMCD1 (LIM and cysteine rich domains 1)
- AV711227
- LOC100506979
- PTGER4 (prostaglandin E receptor 4)
- PGM2L1 (phosphoglucomutase 2 like 1)
- LIMA1 (LIM domain and actin binding 1)
- TNS3 (tensin 3)
- MME (membrane metalloendopeptidase)
- KLHL24 (kelch like family member 24)
- PSCA (prostate stem cell antigen)
- ALDH1A3 (aldehyde dehydrogenase 1 family member A3)
- UPK1A (uroplakin 1A)
- TMPRSS2 (transmembrane serine protease 2)
- CDK6 (cyclin dependent kinase 6)
- H3C6 (H3 clustered histone 6)
- BTG2 (BTG anti-proliferation factor 2)
- T70087
- EPAS1 (endothelial PAS domain protein 1)
- IGFBP3 (insulin like growth factor binding protein 3)
- GRHL3 (grainyhead like transcription factor 3)
- SCNN1A (sodium channel epithelial 1 subunit alpha)
- CREBRF (CREB3 regulatory factor)
- CCNG2 (cyclin G2)
- DHRS3 (dehydrogenase/reductase 3)
- PCSK6 (proprotein convertase subtilisin/kexin type 6)
- DAB2 (DAB adaptor protein 2)
- UGT1A3 (UDP glucuronosyltransferase family 1 member A3)
- B3GNT5 (UDP-GlcNAc:betaGal beta-1,3-N-acetylglucosaminyltransferase 5)
- LOC283070
- UBE2QL1 (ubiquitin conjugating enzyme E2 QL1)
- EPB41L5 (erythrocyte membrane protein band 4.1 like 5)

Down-regulated or lower (54):
242890_AT, ATAD2, BRCA1, BRCA2, C8orf44, CCNE2, CDC25A, CDC45, CDC6, CDCA7, CDH26, CENPI, CENPK, CENPN, CENPU, CHEK1, CXCL12, CYP26B1, DSCC1, DTL, E2F7, EGR3, EXO1, FANCD2, FANCI,
HELLS, HEY2, IL17RB, KIF15, KNL1, LOC100507584, MASTL, MCM10, MGP, MND1, NCAPG, PBK, PCP4, PGR, PKIB, PLAC1, RAD51, RAD51AP1, RERG, RRM2, SGK3, SHCBP1, SPC25, SYTL4, TK1,
TMPRSS3, TYMS, UGT2B15, UHRF1
